# phenyl biguanide-22

Organism: Homo sapiens
Source: Enrichr library Old CMAP
Set type: genes differentially expressed after treatment with a drug or compound
Resource: http://www.broadinstitute.org/cmap/

Up-regulated or higher (100):
- VPS39 (VPS39 subunit of HOPS complex)
- COBL (cordon-bleu WH2 repeat protein)
- TAF6L (TATA-box binding protein associated factor 6 like)
- HIF1AN (hypoxia inducible factor 1 subunit alpha inhibitor)
- SNX11 (sorting nexin 11)
- MPV17 (mitochondrial inner membrane protein MPV17)
- EXOC3 (exocyst complex component 3)
- AXIN1 (axin 1)
- TRIO (trio Rho guanine nucleotide exchange factor)
- CLASP2 (cytoplasmic linker associated protein 2)
- EVPL (envoplakin)
- CDC42 (cell division cycle 42)
- N4BP2L2 (NEDD4 binding protein 2 like 2)
- NDRG3 (NDRG family member 3)
- TCEA2 (transcription elongation factor A2)
- SEZ6L (seizure related 6 homolog like)
- OR10J1 (olfactory receptor family 10 subfamily J member 1)
- PEX26 (peroxisomal biogenesis factor 26)
- PDK3 (pyruvate dehydrogenase kinase 3)
- STAG1 (STAG1 cohesin complex component)
- YIPF2 (Yip1 domain family member 2)
- FASTK (Fas activated serine/threonine kinase)
- NELL2 (neural EGFL like 2)
- KDM5D (lysine demethylase 5D)
- STXBP5L (syntaxin binding protein 5L)
- ATOX1 (antioxidant 1 copper chaperone)
- GABRA4 (gamma-aminobutyric acid type A receptor subunit alpha4)
- MXRA7 (matrix remodeling associated 7)
- RPRM (reprimo, TP53 dependent G2 arrest mediator homolog)
- MTMR8 (myotubularin related protein 8)
- ZNF710 (zinc finger protein 710)
- PKNOX2 (PBX/knotted 1 homeobox 2)
- CFAP70 (cilia and flagella associated protein 70)
- ADARB1 (adenosine deaminase RNA specific B1)
- TNFSF8 (TNF superfamily member 8)
- PLA2G6 (phospholipase A2 group VI)
- PISD (phosphatidylserine decarboxylase)
- ELOB (elongin B)
- PPFIBP2 (PPFIB scaffold protein 2)
- ASF1A (anti-silencing function 1A histone chaperone)
- GRK5 (G protein-coupled receptor kinase 5)
- GAL3ST4 (galactose-3-O-sulfotransferase 4)
- OSGEPL1 (O-sialoglycoprotein endopeptidase like 1)
- PHC1 (polyhomeotic homolog 1)
- KCTD2 (potassium channel tetramerization domain containing 2)
- SPTSSA (serine palmitoyltransferase small subunit A)
- BBLN (bublin coiled coil protein)
- YLPM1 (YLP motif containing 1)
- BCORL1 (BCL6 corepressor like 1)
- VAMP4 (vesicle associated membrane protein 4)
- MED8 (mediator complex subunit 8)
- TET3 (tet methylcytosine dioxygenase 3)
- QTRT1 (queuine tRNA-ribosyltransferase catalytic subunit 1)
- TBL1X (transducin beta like 1 X-linked)
- RRP7A (ribosomal RNA processing 7 homolog A)
- SH3GL3 (SH3 domain containing GRB2 like 3, endophilin A3)
- THTPA (thiamine triphosphatase)
- BMP6 (bone morphogenetic protein 6)
- CABIN1 (calcineurin binding protein 1)
- GPATCH2 (G-patch domain containing 2)
- MYO6 (myosin VI)
- SASH1 (SAM and SH3 domain containing 1)
- OLFM1 (olfactomedin 1)
- SNX6 (sorting nexin 6)
- SUGP1 (SURP and G-patch domain containing 1)
- H2BC5 (H2B clustered histone 5)
- ONECUT2 (one cut homeobox 2)
- VIPR1 (vasoactive intestinal peptide receptor 1)
- NAT9 (N-acetyltransferase 9)
- MYL10 (myosin light chain 10)
- SRPRA (SRP receptor subunit alpha)
- SLC9A1 (solute carrier family 9 member A1)
- MGC5566
- HLCS (holocarboxylase synthetase)
- FZR1 (fizzy and cell division cycle 20 related 1)
- PADI1 (peptidyl arginine deiminase 1)
- ATP2A3 (ATPase sarcoplasmic/endoplasmic reticulum Ca2+ transporting 3)
- GTPBP2 (GTP binding protein 2)
- B4GALT7 (beta-1,4-galactosyltransferase 7)
- KMT2A (lysine methyltransferase 2A)
- ACACA (acetyl-CoA carboxylase alpha)
- PLCD1 (phospholipase C delta 1)
- ELF3 (E74 like ETS transcription factor 3)
- CD46 (CD46 molecule)
- TNFRSF21 (TNF receptor superfamily member 21)
- HCFC1R1 (host cell factor C1 regulator 1)
- EHD2 (EH domain containing 2)
- HLA-G (major histocompatibility complex, class I, G)
- ZC3H13 (zinc finger CCCH-type containing 13)
- CIC (capicua transcriptional repressor)
- TP63 (tumor protein p63)
- HMOX2 (heme oxygenase 2)
- PLCG1 (phospholipase C gamma 1)
- CHAF1A (chromatin assembly factor 1 subunit A)
- WWOX (WW domain containing oxidoreductase)
- FAM86C1P (family with sequence similarity 86 member C1, pseudogene)
- APBB2 (amyloid beta precursor protein binding family B member 2)
- AGBL5 (AGBL carboxypeptidase 5)
- CLCN7 (Cl-/H+ antiporter 7)
- TUBA3C (tubulin alpha 3c)

Down-regulated or lower (100):
ABHD18 ADAMTSL4 ADRA2B ARFGAP3 ASB7 ATG10 ATP6V1G2 ATXN8OS BAGE BHMT CALB2 CCDC87 CCNT1 CD5 CD79A CDIPT CEP72 CNTFR COMMD9 COPG2IT1 COQ4 CUBN DAPP1 DKK4 DNAH17
DPP6 DUSP22 EDN2 EGLN3 ELP6 EXOC6B EXOSC9 FABP5 FCER1G FCN3 FGR FOXC1 FOXN3-AS2 GK2 GLB1L GML GPR21 GRWD1 HSD17B3 IFNG IGSF1 IL7R JAM2 KCNH4 KIR2DL5A
LAS1L LLGL2 LRRC15 MAGEB2 MIR600HG MNMIP1 MS4A6A MT1H MXRA5 NMNAT2 NOTCH4 NUDT18 OPRPN OR2H1 OR7A17 PCYOX1 PELP1 PHOX2B PLCB3 PLCXD1 PLGRKT POM121L2 PRKRIP1 PRL PRODH
PROP1 PSAT1 PTPRT PXDC1 RAB8B REM1 RGSL1 SCML1 SEC14L4 SIGLEC5 SLC13A4 SLC19A3 SLC67A1-AS STAP2 STEEP1 SUSD4 TCN1 TIPIN TNRC6B TRAC TSPAN5 VIM ZFP30 ZNF536 ZNF606
